Gene list: CPC006 A673 6H-bjm-ctd2-9-10.0
Species: Homo sapiens
Database: Enrichr library LINCS L1000 Chem Pert
Set type: genes differentially expressed after treatment with a drug or compound
Resource: https://clue.io/

Up-regulated or higher (123):
LHCGR NREP RTN3 CDK16 ARID4B ARHGAP33 ZNRF4 SMC1A SYK MNAT1 CASP10 ATP6V0B RAB11FIP2 EDEM3 CARMIL1 PPP1R14B AP2S1 CCL25 H4C4 ARHGEF3 ANXA11 GPR22 ATP2C1 ZNF93 CPNE3
DICER1 CAB39 GYS1 SRC URI1 C5 AQP1 ADH5 REG1CP IGFBP1 ATP2B3 CDK13 ASGR1 CTF1 SOX11 CASP5 LOC100508797 CEP83 SPINK2 ASMTL HNRNPAB AOX1 ZNHIT1 OGFOD2 NUP214
AP1S1 AKR1B1 GYPA APOE CERS4 ZNF839 TUBB6 FMO2 PSMB10 EPOR ITCH ASRGL1 HOMER2 HLF APRT FSTL3 CD84 UBQLN2 COQ8A ATG9A CDC45 ZPBP GUF1 CD44 BHLHE40
JAG1 HTR5A HNF4G DNAI2 ADCY2 KCND3 GOLGA2 ARHGAP35 HSPA13 POLR1HASP CTRL EIF4EBP2 CHD8 BAP1 TRIM13 AK2 CAT EIF6 HEMK1 CAV2 UTP14A CCDC93 PLXNA1 FBLN1 RPL18
PODNL1 ARID5B TP53BP1 FBXL12 PCDH7 EN1 SOD2 CMPK1 OR7C1 GDI2 CCR9 ATP2B2 ZP2 COPZ2 BCLAF1 CALM1 AKR1C1 ZSCAN12 ZRSR2 TMEM132A ZNF84 CREB3L1 JPT2

Down-regulated or lower (47):
ADRB3, AGK, ALDH3A1, AMPD1, AMPD2, ANK2, APEH, APLNR, ATP2C1, B3GALT2, CCNC, CD1B, CD81, CEBPD, CHML, COL10A1, COPS7B, CXXC1, CYP2E1, DAXX, DCAF6, DCUN1D4, DENND2D, EEF1A1, EGFR,
ELK4, FCER2, FLJ11292, FLJ42627, GAL, GJB5, HGF, IFNGR1, IL12A, ITSN1, KCNA2, LAMB3, MYL9, NOX1, OXCT1, PRAF2, PRAMEF11, PRUNE1, PSMG1, PUF60, TLR5, TRAPPC3
